Organism: Homo sapiens
Source: Harmonizome dataset Carcinogenome Chemical Perturbation Carcinogenicity Signatures
Set type: small molecule perturbation
Association: gene-small molecule perturbation associations by differential expression of gene following small molecule perturbation
Measurement: gene expression by L1000 assay

Increased expression (13):
- CASP2 (caspase 2)
- PNKP (polynucleotide kinase 3'-phosphatase)
- DYRK3 (dual specificity tyrosine phosphorylation regulated kinase 3)
- CNPY3 (canopy FGF signaling regulator 3)
- APBB2 (amyloid beta precursor protein binding family B member 2)
- ACAA1 (acetyl-CoA acyltransferase 1)
- AURKB (aurora kinase B)
- TCFL5 (transcription factor like 5)
- DDX10 (DEAD-box helicase 10)
- MDM4 (MDM4 regulator of p53)
- COMP (cartilage oligomeric matrix protein)
- MTA2 (metastasis associated 1 family member 2)
- WDR76 (WD repeat domain 76)

Decreased expression (6):
ITFG1 PPIC BASP1 MSMO1 PCCB PPP2R3C

Gene list: CRCGN015_MCF10A.WT.HP_24H:E23
norethindrone 33.36 um perturbation at 24 h in MCF10A.WT.HP (Carcinogenome)
